Organism: Homo sapiens
Source: CM4AI KOLF21J CRISPRi Gene Perturbation Atlas, Harmonizome

Up-regulated genes (281):
ABCA9, ABCC11, ABI3, ACKR3, ACSM1, ACTR10, ACVRL1, ADAMTS1, ADH4, ADPRH, ADRB2, AIPL1, ALDH1A2, ALDH3B1, ALG10B, AMIGO1, ANKRD53, ANKRD7, APBB1IP, APOA1, APOBEC3G, APOD, ARHGDIG, ARL4D, ARMCX1,
ART3, ASB13, ATL2, ATM, ATP5MGL, ATP6V1H, BANK1, BCCIP, BCO2, BMX, BOD1, BTBD17, BTBD6, C19orf67, C22orf23, C3, C6orf58, CA7, CARMIL1, CASC3, CCDC88C, CCN5, CDH22, CDS2, CEP20,
CFAP206, CFAP57, CHCHD1, CHD5, CHRNB2, CHRNB4, CLDN9, CLEC20A, CLUL1, CMC2, CNR1, COL5A2, CREG2, CRLF2, CSGALNACT1, CST6, CTAGE15, CTAGE4, CTRL, CXCL13, CXorf65, CYP2C8, CYP3A4, CYSLTR1, DACT3,
DBH, DCAKD, DDX55, DENND2D, DLEC1, DNAAF8, DNAH6, DNMT3B, DPYSL4, DUSP28, EIF3K, EIF3L, ENC1, ERFE, ERGIC2, F2RL2, FADS6, FAM107A, FAM209B, FAM24B, FAM3D, FBXL22, FBXO6, FGF22, FILIP1,
FIP1L1, GABRG1, GABRR1, GAPDHS, GASK1A, GATA1, GC, GCK, GLRA1, GNLY, GOSR2, GP1BB, GPR3, GPR85, GPX4, GRHL2, GSG1, GTF2A1L, GULP1, HAPSTR2, HBA1, HIPK4, HNRNPH2, HOGA1, HPGDS,
HRH4, HSPA12B, ICAM5, IL13RA2, INSIG2, IQCJ, ITFG1, ITPRID2, KEAP1, KHDRBS1, KIAA0408, KLHL35, KLK6, KLLN, KLRD1, KRT80, LCP1, LCP2, LIMS2, LMO1, LRRC1, LYPD5, MAGEA4, MANSC1, MEGF6,
MEI1, MESP2, MGST3, MOBP, MPIG6B, MRAP, MS4A13, MTX1, MYO5C, NACA2, NAGS, NANS, NBPF14, NBPF8, NCAN, NDUFAF6, NFATC1, NFIX, NLRP2, NOBOX, NPAT, NPIPB2, NPRL2, NTMT2, NUDT18,
OLFM4, OPRM1, OR10A2, OR2A12, OR5H2, OSBPL7, OTOA, P2RX1, PARS2, PAX5, PCDHA7, PCDHB13, PCDHGA3, PCDHGA6, PCTP, PEX12, PGAM4, PIGC, PLAC1, PLAC8, PLK5, PLPPR4, PODNL1, POMC, POU2AF3,
PPP1R3E, PRMT9, PRR22, PVRIG, RANBP1, RASA4B, RASD1, RESF1, RGL4, RIMBP3C, RNASE4, RNF112, RNF113B, RTKN2, RTL5, SAMD14, SAXO5, SCUBE2, SDR42E1, SEMA3B, SERPINE3, SIKE1, SLC19A3, SLC25A43, SLC28A3,
SLC52A1, SLC5A7, SLC7A6, SLC9A3, SLITRK1, SMAD2, SNPH, SNTN, SOX30, SPATA16, SSTR5, STING1, STK31, SUSD2, SYN1, SYNM, TEX53, TFEB, TGFA, THAP10, TINCR, TLR3, TMC2, TMEM179, TMEM40,
TMEM47, TMPPE, TNC, TNFRSF19, TNFSF13B, TNNI1, TNS2, TOX2, TP53TG5, TPK1, TRPC4AP, TRPM2, TSHR, TTLL9, TXLNB, TYW5, UPK3B, USP50, VENTX, VSIG10L2, VSTM2B, VSTM2L, VWF, WWP1, YTHDC1,
ZBTB9, ZEB2, ZNF17, ZNF318, ZNG1F, ZSCAN12

Silenced gene: KRBA2
